SA-424294
Homo sapiens, Enrichr library LINCS L1000 Chem Pert Consensus Sigs

Set type: genes differentially expressed after treatment with a drug or compound
Resource: https://maayanlab.cloud/sigcom-lincs/#/Download

Up-regulated or higher (249):
ABCC3, ABCC4, ABCF3, ACTA2, ACTG2, ADAM28, ADGRA3, ADH1C, AHNAK2, AHSG, AKR1C1, AKR1C2, AKR1C3, ALB, ALCAM, ALDH1A3, ALDH3B2, ALOX5, AMBP, ANO1, ANPEP, APOB, APOC3, APOH, AREG,
ARHGEF12, ARMCX2, ASB13, ASGR2, ASPN, ASRGL1, ATP10B, ATP6V0B, ATP9A, AZGP1, BID, BPIFA1, BTBD3, C3, C4BPA, CADM1, CAVIN3, CBS, CD52, CDC123, CDC25B, CDCA4, CDH6, CDK5RAP3, CEP68,
CES1, CFB, CFH, CFI, CHI3L1, CHIT1, CHRNA3, CLDN1, COL16A1, COMMD3, COMP, COMT, CP, CREB3L2, CSRP1, CTSK, CX3CL1, CXCL14, CYB561, DEFB1, DEPTOR, DHCR7, DIP2C, DOCK4, EEF1D,
EFHC1, EIF5A, EIF5B, ELN, EPN2, ETFB, EXOSC4, F2RL1, FABP4, FABP5, FABP7, FAM171A1, FAP, FBLN1, FGB, FGFBP1, FGG, FOLR1, FOXJ1, FST, FUCA1, GALNT6, GNAS, GOLGA8A, GPC3,
GPX3, GRP, HMGN3, HOXA5, HOXB2, HOXB6, HP, HPGD, HTRA1, ID1, ID3, IDH2, IDI1, IFRD2, IL1R1, INPP5A, INTS3, IRAK1, ITGB5, KDELR3, KIT, KLK10, KLK11, KLK7, KRT14,
KRT17, KRT23, KRT5, KYNU, LAGE3, LAMC2, LCN2, LRRC15, LSS, LTBP1, LTF, LXN, LYPD1, MAL, MCCC1, MCM10, MDK, MECOM, MEIS1, MGLL, MGP, MMP7, MPZL2, MUC16, MYLK,
NDUFV1, NFIB, NPTX1, NR2F1, NUP62, NUPR1, NXN, ORM1, OXA1L, PAEP, PAICS, PALMD, PAN2, PAPSS1, PBK, PCDH9, PCOLCE, PDE8A, PDGFC, PDGFRA, PDLIM4, PDZD2, PEG10, PHF20, PI3,
PLA2G15, PLLP, PLTP, POSTN, PPOX, PRRX2, PTGS1, PTP4A3, RARRES1, ROBO1, RPL10, RTN3, RUNX1, S100A2, SAA4, SC5D, SCEL, SEMA3C, SERPINF1, SFRP1, SGCE, SH3TC1, SHCBP1, SLC2A10, SLPI,
SMAD1, SOX11, SPINK1, SPON1, SPR, SPRR1A, SPRR3, ST14, ST6GAL1, STATH, STEAP3, SVIL, SYNM, TACC3, TACSTD2, TAGLN, TBC1D16, TCN1, TF, TFRC, TIMP3, TM4SF1, TMC5, TMEM204, TMEM45A,
TMT1A, TNS3, TPSAB1, TPSB2, TREM2, TRIM24, TRIM29, TRIP13, TSC22D3, TSPYL5, TTC3, UBAC1, UBE4A, UCP2, UGT2B28, UROD, VPS28, VTCN1, VWA5A, WFDC2, XBP1, YIF1A, YME1L1, ZFP36L2

Down-regulated or lower (244):
LIMCH1, BCL2A1, MPPED2, P2RY14, CPQ, TSPAN7, RPS4Y1, SLAMF7, CXCL9, ABHD4, SERPINB9, HLA-DQA1, TGFBR3, CCNB1IP1, RTN1, KRR1, MRPS16, ASAH1, AKAP7, VPS13A, CHI3L2, NRGN, LDB2, SLC25A37, ADM,
GPR65, PELI2, EDNRB, BRD2, NUP153, GBP1, ANKRD11, RAB25, RHOC, MPO, DLK1, ECM2, RAD23B, CLDND1, TAC1, NAMPT, PLEK, ZEB2, CLU, MAGEB2, PSAP, PLGRKT, SAT1, HERPUD1, TENM1,
ADGRF5, SMCHD1, KCNN2, PSMB9, PTX3, AMPH, GZMB, TARP, MAP7, MAP3K8, GPR18, TRH, NPIPB3, TFF3, CXCL11, CST7, GZMA, LYST, PLP1, SPART, GPM6B, CTH, JMJD1C, CYTIP, MAF,
FEM1C, NAP1L3, ICAM1, NRN1, FCN1, FBXL14, PDE8B, VAMP1, ATP8A1, COX6A1, MKNK2, POMP, MNDA, METRN, S100A11, DENND1B, CCDC88A, ARHGEF9, TLR4, CLIP1, DNAJB4, MLPH, ZNF274, TNF, ISCU,
EFHD1, QPCT, G3BP1, DCLK1, FMO1, TCEAL2, MYLIP, ALDH9A1, GIMAP4, CKS2, NANOG, FLI1, EZR, DSE, DOCK10, TRMT2B, HCFC1R1, TLK2, KLF4, NEDD9, DUSP5, IL2RB, ALOX5AP, SCAF4, EIF1AY,
SLC39A6, PRF1, IRF8, MSX1, HSPB8, NTRK2, UFM1, NKG7, SRC, DESI2, ZNF518A, FGF13, MME, KLRD1, IFI27, CXCL13, ATF1, ANOS1, ATP6V1B2, KLRK1, JAK2, APOBEC3G, POLR1D, SLC39A14, NXT2,
COX17, RHOH, GMNN, SLC14A1, CELF2, POLR2K, CAMK2N1, SAP18, RHOB, IL6, NAP1L2, EIF4E, RLF, SCD5, TNFRSF9, IL32, TM2D1, XPO7, FGF9, SRGN, CNPY3, PCCB, MCTP1, ITK, SERPINE1,
TCTA, CTSS, KLRF1, NCK2, CD99, PCSK2, CYBB, DSP, SLC16A1, KBTBD11, TAP2, KRT81, FYB1, SCPEP1, GASK1B, ITM2A, MGST3, SUPT4H1, CYCS, VLDLR, SERPINI1, PPP1R15A, USP9Y, ABCA8, RNF19B,
RPA3, LRP4, CCNG2, PIP5K1B, STAR, TSC22D2, ELANE, KAZN, GNLY, SRPX, HEPH, SERPINA1, CD8A, MIS18BP1, PLPP1, PDE4D, NELL2, HOPX, KAT7, MYBPC1, CXCL10, PNRC1, CCL8, GTF2H5, CCL5,
KDM5D, RASGRP1, PSAT1, ITGAL, KRAS, PEG3, GZMH, PTGER4, CST3, ENO2, IGF2BP3, CAVIN2, ARPP21, PRTN3, CCND2, FGL2, PTCH1, TNFSF4, AIM2
